Organism: Homo sapiens
Source: Enrichr library LINCS L1000 Chem Pert
Set type: genes differentially expressed after treatment with a drug or compound
Resource: https://clue.io/

Up-regulated or higher (58):
- ACOX1 (acyl-CoA oxidase 1)
- ADAMTS8 (ADAM metallopeptidase with thrombospondin type 1 motif 8)
- ADD3 (adducin 3)
- AKR1C1 (aldo-keto reductase family 1 member C1)
- ALDH1L1 (aldehyde dehydrogenase 1 family member L1)
- ALG8 (ALG8 alpha-1,3-glucosyltransferase)
- AP2B1 (adaptor related protein complex 2 subunit beta 1)
- APOE (apolipoprotein E)
- APOOL (apolipoprotein O like)
- ASF1B (anti-silencing function 1B histone chaperone)
- B3GALT1 (beta-1,3-galactosyltransferase 1)
- C1orf56 (chromosome 1 open reading frame 56)
- CASKIN2 (CASK interacting protein 2)
- CASP6 (caspase 6)
- CCL25 (C-C motif chemokine ligand 25)
- CCND1 (cyclin D1)
- CD58 (CD58 molecule)
- CDK13 (cyclin dependent kinase 13)
- CLCNKB (chloride voltage-gated channel Kb)
- DNASE1L2 (deoxyribonuclease 1 like 2)
- DPT (dermatopontin)
- DYRK2 (dual specificity tyrosine phosphorylation regulated kinase 2)
- EPN2 (epsin 2)
- EPRS1 (glutamyl-prolyl-tRNA synthetase 1)
- ESR1 (estrogen receptor 1)
- FMO3 (flavin containing dimethylaniline monoxygenase 3)
- FSCN1 (fascin actin-bundling protein 1)
- GCAT (glycine C-acetyltransferase)
- GDI2 (GDP dissociation inhibitor 2)
- GGT1 (gamma-glutamyltransferase 1)
- GOLGA3 (golgin A3)
- GOLPH3 (golgi phosphoprotein 3)
- GP9 (glycoprotein IX platelet)
- GTPBP8 (GTP binding protein 8)
- GYG2 (glycogenin 2)
- IFNA2 (interferon alpha 2)
- ITGB2 (integrin subunit beta 2)
- KCND3 (potassium voltage-gated channel subfamily D member 3)
- KCNF1 (potassium voltage-gated channel modifier subfamily F member 1)
- KCNJ12 (potassium inwardly rectifying channel subfamily J member 12)
- KRT5 (keratin 5)
- L1CAM (L1 cell adhesion molecule)
- MTF2 (metal response element binding transcription factor 2)
- NRL (neural retina leucine zipper)
- PMM2 (phosphomannomutase 2)
- PNLIPRP2 (pancreatic lipase related protein 2 (gene/pseudogene))
- PTK2B (protein tyrosine kinase 2 beta)
- PTPRF (protein tyrosine phosphatase receptor type F)
- QPCTL (glutaminyl-peptide cyclotransferase like)
- RARB (retinoic acid receptor beta)
- RPA2 (replication protein A2)
- ST3GAL6 (ST3 beta-galactoside alpha-2,3-sialyltransferase 6)
- SYNGR3 (synaptogyrin 3)
- UBE2C (ubiquitin conjugating enzyme E2 C)
- ZNF287 (zinc finger protein 287)
- ZNF813 (zinc finger protein 813)
- ZNF814 (zinc finger protein 814)
- ZNF816 (zinc finger protein 816)

Down-regulated or lower (65):
- ABCF2 (ATP binding cassette subfamily F member 2)
- ABI2 (abl interactor 2)
- ACAA2 (acetyl-CoA acyltransferase 2)
- ACAD8 (acyl-CoA dehydrogenase family member 8)
- ACSBG1 (acyl-CoA synthetase bubblegum family member 1)
- ADAM17 (ADAM metallopeptidase domain 17)
- ADO (2-aminoethanethiol dioxygenase)
- AGO1 (argonaute RISC component 1)
- ANKRA2 (ankyrin repeat family A member 2)
- APOBEC3G (apolipoprotein B mRNA editing enzyme catalytic subunit 3G)
- ARID3B (AT-rich interaction domain 3B)
- ARSD (arylsulfatase D)
- ATG3 (autophagy related 3)
- ATG4A (autophagy related 4A cysteine peptidase)
- ATP8B2 (ATPase phospholipid transporting 8B2)
- BCLAF1 (BCL2 associated transcription factor 1)
- C1RL (complement C1r subcomponent like)
- CACNB1 (calcium voltage-gated channel auxiliary subunit beta 1)
- CCDC25 (coiled-coil domain containing 25)
- CCL8 (C-C motif chemokine ligand 8)
- CDC16 (cell division cycle 16)
- CHD8 (chromodomain helicase DNA binding protein 8)
- CHRNA4 (cholinergic receptor nicotinic alpha 4 subunit)
- CHRNG (cholinergic receptor nicotinic gamma subunit)
- CIAPIN1 (cytokine induced apoptosis inhibitor 1)
- CLSTN1 (calsyntenin 1)
- COPE (coat protein complex I subunit epsilon)
- COPS7B (COP9 signalosome subunit 7B)
- COPZ2 (coat protein complex I subunit zeta 2)
- CTNNA1 (catenin alpha 1)
- CYP4A11 (cytochrome P450 family 4 subfamily A member 11)
- DECR2 (2,4-dienoyl-CoA reductase 2)
- DNAJC22 (DnaJ heat shock protein family (Hsp40) member C22)
- DNASE1L3 (deoxyribonuclease 1L3)
- EEF1D (eukaryotic translation elongation factor 1 delta)
- EGFR (epidermal growth factor receptor)
- ERC2-IT1 (ERC2 intronic transcript 1)
- ESRRA (estrogen related receptor alpha)
- FGF8 (fibroblast growth factor 8)
- FRMPD4 (FERM and PDZ domain containing 4)
- GAPDH (glyceraldehyde-3-phosphate dehydrogenase)
- GDPD5 (glycerophosphodiester phosphodiesterase domain containing 5)
- GMFB (glia maturation factor beta)
- GTF3C2 (general transcription factor IIIC subunit 2)
- HADHA (hydroxyacyl-CoA dehydrogenase trifunctional multienzyme complex subunit alpha)
- HNRNPA3 (heterogeneous nuclear ribonucleoprotein A3)
- IDH3G (isocitrate dehydrogenase (NAD(+)) 3 non-catalytic subunit gamma)
- IFT81 (intraflagellar transport 81)
- IL27RA (interleukin 27 receptor subunit alpha)
- ISG20 (interferon stimulated exonuclease gene 20)
- LCOR (ligand dependent nuclear receptor corepressor)
- LILRB3 (leukocyte immunoglobulin like receptor B3)
- LINC01565 (long independently transcribed non-coding RNA 1565)
- MYDGF (myeloid derived growth factor)
- NAV2 (neuron navigator 2)
- NCKAP1 (NCK associated protein 1)
- NR3C1 (nuclear receptor subfamily 3 group C member 1)
- NUP133 (nucleoporin 133)
- OR10J1 (olfactory receptor family 10 subfamily J member 1)
- PIGB (phosphatidylinositol glycan anchor biosynthesis class B)
- PLEKHH3 (pleckstrin homology, MyTH4 and FERM domain containing H3)
- POP4 (POP4 ribonuclease P/MRP subunit)
- RELB (RELB proto-oncogene, NF-kB subunit)
- SCYL3 (SCY1 like pseudokinase 3)
- SHC1 (SHC adaptor protein 1)

Gene list: CPC013 SKB 24H-BRD-K86761848-10.0
